# CPC006 LOVO 6H-emetine dihydrochloride hydrate (74)-0.63

Organism: Homo sapiens
Source: Enrichr library LINCS L1000 Chem Pert
Set type: genes differentially expressed after treatment with a drug or compound
Resource: https://clue.io/

Up-regulated or higher (93):
ABCD3, ABL1, AK2, AKIRIN2-AS1, AKR1A1, ALDH1A2, AMDHD2, ANGPTL2, ANKRD10, AQP1, AQP8, ASCC3, ASIC2, ASMT, ASS1, ATG9A, AURKA, BAG3, BHLHE40, BMP15, BNC2, BTN2A1, CA14, CADM1, CADM4,
CASKIN2, CCDC6, CD8B, CDKN1B, CEP85, CHERP, CLCNKB, CLN3, CLN5, COPS8, CRIM1, CYP3A43, DKK3, DNAJC2, DPYD, DR1, DSC3, DTNA, EI24, ESRRA, FAT1, FGA, FGF5, FGF6, FGFR2,
FKBP4, FRY, FUT6, GABRA4, GINS2, GRM5, GZMA, HAVCR1, HAX1, HBB, HIRA, HNF4A, HNRNPF, HNRNPUL2, HOMER2, HPN, LOXL1, MIF, MTCL1, NMT1, NOS3, NPRL2, NRP1, NUDT7, NUP93,
NUS1P3, P2RY14, PACSIN3, PLEKHH3, PLK1, PPIL2, PWP1, PYGL, RAB5A, RECK, RFC2, SMYD3, TCERG1, TIMP2, TMCO1, TP53BP1, VAPB, XPNPEP2

Down-regulated or lower (136):
- INF2 (inverted formin 2)
- CBLL1 (Cbl proto-oncogene like 1)
- ALG12 (ALG12 alpha-1,6-mannosyltransferase)
- DBR1 (debranching RNA lariats 1)
- IDUA (alpha-L-iduronidase)
- REEP4 (receptor accessory protein 4)
- RAB11FIP2 (RAB11 family interacting protein 2)
- IL27RA (interleukin 27 receptor subunit alpha)
- ALDH6A1 (aldehyde dehydrogenase 6 family member A1)
- COL18A1 (collagen type XVIII alpha 1 chain)
- ZNF586 (zinc finger protein 586)
- DNAJB1 (DnaJ heat shock protein family (Hsp40) member B1)
- NOP14-AS1 (NOP14 antisense RNA 1)
- PNLIPRP2 (pancreatic lipase related protein 2 (gene/pseudogene))
- ITFG2 (integrin alpha FG-GAP repeat containing 2)
- NPBWR2 (neuropeptides B and W receptor 2)
- HLA-DPA1 (major histocompatibility complex, class II, DP alpha 1)
- CAPN3 (calpain 3)
- RPA1 (replication protein A1)
- GTF2E2 (general transcription factor IIE subunit 2)
- AKAP13 (A-kinase anchoring protein 13)
- LRTM1 (leucine rich repeat transmembrane protein 1)
- CHST5 (carbohydrate sulfotransferase 5)
- RREB1 (ras responsive element binding protein 1)
- PMPCA (peptidase, mitochondrial processing subunit alpha)
- EML3 (EMAP like 3)
- SHTN1 (shootin 1)
- FAM184A (family with sequence similarity 184 member A)
- HTR5A (5-hydroxytryptamine receptor 5A)
- EID1 (EP300 interacting inhibitor of differentiation 1)
- ATXN10 (ataxin 10)
- HSPA13 (heat shock protein family A (Hsp70) member 13)
- PRR16 (proline rich 16)
- ARL6IP1 (ARL6 interacting reticulophagy regulator 1)
- ING1 (inhibitor of growth family member 1)
- NBR1 (NBR1 autophagy cargo receptor)
- EPS8 (EGFR pathway substrate 8, signaling adaptor)
- INPP5B (inositol polyphosphate-5-phosphatase B)
- HFE (homeostatic iron regulator)
- CNPPD1 (cyclin Pas1/PHO80 domain containing 1)
- ST3GAL6 (ST3 beta-galactoside alpha-2,3-sialyltransferase 6)
- RARB (retinoic acid receptor beta)
- CAST (calpastatin)
- NCK2 (NCK adaptor protein 2)
- MT1G (metallothionein 1G)
- NR3C1 (nuclear receptor subfamily 3 group C member 1)
- C11orf58 (chromosome 11 open reading frame 58)
- RPL39L (ribosomal protein L39 like)
- RPL18 (ribosomal protein L18)
- PKLR (pyruvate kinase L/R)
- FHL1 (four and a half LIM domains 1)
- PSG3 (pregnancy specific beta-1-glycoprotein 3)
- ADAMTS8 (ADAM metallopeptidase with thrombospondin type 1 motif 8)
- ZNF148 (zinc finger protein 148)
- ACAA1 (acetyl-CoA acyltransferase 1)
- LAX1 (lymphocyte transmembrane adaptor 1)
- HSPA1L (heat shock protein family A (Hsp70) member 1 like)
- DCPH1 (damage control phosphatase 1)
- PTGDR (prostaglandin D2 receptor)
- BDH1 (3-hydroxybutyrate dehydrogenase 1)
- ELP4 (elongator acetyltransferase complex subunit 4)
- CDK5R1 (cyclin dependent kinase 5 regulatory subunit 1)
- MAP2K2 (mitogen-activated protein kinase kinase 2)
- APOOL (apolipoprotein O like)
- SUGCT (succinyl-CoA:glutarate-CoA transferase)
- PSMG1 (proteasome assembly chaperone 1)
- PMP22 (peripheral myelin protein 22)
- LHCGR (luteinizing hormone/choriogonadotropin receptor)
- CRK (CRK proto-oncogene, adaptor protein)
- PLPP1 (phospholipid phosphatase 1)
- HUS1 (HUS1 checkpoint clamp component)
- CRISP3 (cysteine rich secretory protein 3)
- H2BC8 (H2B clustered histone 8)
- RBM15B (RNA binding motif protein 15B)
- ATOSB (atos homolog B)
- MARS1 (methionyl-tRNA synthetase 1)
- NR0B1 (nuclear receptor subfamily 0 group B member 1)
- CORO1A (coronin 1A)
- BRD3OS (BRD3 opposite strand)
- TJP1 (tight junction protein 1)
- AKT2 (AKT serine/threonine kinase 2)
- ATP6V0A1 (ATPase H+ transporting V0 subunit a1)
- HBS1L (HBS1 like translational GTPase)
- GNRHR (gonadotropin releasing hormone receptor)
- IFNGR1 (interferon gamma receptor 1)
- MLN (motilin)
- GTF2A2 (general transcription factor IIA subunit 2)
- RTL8C (retrotransposon Gag like 8C)
- HOXD10 (homeobox D10)
- OGDH (oxoglutarate dehydrogenase)
- DYNC1LI2 (dynein cytoplasmic 1 light intermediate chain 2)
- DNAJC6 (DnaJ heat shock protein family (Hsp40) member C6)
- MTMR7 (myotubularin related protein 7)
- CLIC1 (CLIC family member 1)
- NR2F6 (nuclear receptor subfamily 2 group F member 6)
- IFFO1 (intermediate filament family orphan 1)
- GJB5 (gap junction protein beta 5)
- ITGB3 (integrin subunit beta 3)
- CDC14A (cell division cycle 14A)
- NPEPL1 (aminopeptidase like 1)
- ATF7IP (activating transcription factor 7 interacting protein)
- NPRL3 (NPR3 like, GATOR1 complex subunit)
- PDE4DIP (phosphodiesterase 4D interacting protein)
- RASGRP2 (RAS guanyl releasing protein 2)
- KLHL26 (kelch like family member 26)
- THRA (thyroid hormone receptor alpha)
- WNT7A (Wnt family member 7A)
- ANK1 (ankyrin 1)
- YIPF1 (Yip1 domain family member 1)
- IL13RA1 (interleukin 13 receptor subunit alpha 1)
- FKBP1A (FKBP prolyl isomerase 1A)
- ITM2B (integral membrane protein 2B)
- SATB1 (SATB homeobox 1)
- NCR3 (natural cytotoxicity triggering receptor 3)
- COPS7B (COP9 signalosome subunit 7B)
- AP2S1 (adaptor related protein complex 2 subunit sigma 1)
- CRY2 (cryptochrome circadian regulator 2)
- NR0B2 (nuclear receptor subfamily 0 group B member 2)
- LOC100508797
- HLTF (helicase like transcription factor)
- DOCK9 (dedicator of cytokinesis 9)
- WSB2 (WD repeat and SOCS box containing 2)
- CYP2E1 (cytochrome P450 family 2 subfamily E member 1)
- DICER1 (dicer 1, ribonuclease III)
- PTPRC (protein tyrosine phosphatase receptor type C)
- CENPC (centromere protein C)
- INO80B (INO80 complex subunit B)
- SGF29 (SAGA complex associated factor 29)
- CTSD (cathepsin D)
- C1GALT1 (core 1 synthase, glycoprotein-N-acetylgalactosamine 3-beta-galactosyltransferase 1)
- EDA2R (ectodysplasin A2 receptor)
- FAM114A2 (family with sequence similarity 114 member A2)
- CMAS (cytidine monophosphate N-acetylneuraminic acid synthetase)
- MEIS3P1 (Meis homeobox 3 pseudogene 1)
- BMP1 (bone morphogenetic protein 1)
- FZD7 (frizzled class receptor 7)
